Organism: Homo sapiens
Source: Harmonizome dataset NIBR DRUG-seq U2OS MoA Box Gene Expression Profiles
Set type: drug perturbation
Association: gene-drug perturbation associations by differential expression of gene following drug perturbation
Measurement: gene expression by RNA-seq

Increased expression (5):
PPDPF BLVRB TPSB2 RNF138 MFAP2

Decreased expression (11):
RPS27A RAN HDAC2 RPS12 DCHS2 TMSB10 HIF1A MAGEA3 MTHFD2 ATP5F1E RPS3A

Gene set: AD-39-QQ00_0.1uM
Dose=0.1uM, S-Methyl-L-thiocitrulline, Nitric Oxide Synthase Inhibitors targeting NOS3 (Novartis, 107968)
Link: https://pubchem.ncbi.nlm.nih.gov/compound/107968
